Organism: Mus musculus
Source: Enrichr library RNAseq Automatic GEO Signatures Mouse
Set type: genes differentially expressed between conditions of a GEO RNA-seq study

Up-regulated or higher (250):
2900026A02Rik, Abca3, Abcc3, Acsm3, Adamts12, Adarb1, Adcy7, Adgre5, Adgrg1, Agr2, Akap13, Amotl1, Aoah, Apoe, Arhgef17, Arl6ip1, Armcx1, Arrb1, Atp1a3, Atp9a, B4galnt1, Bace2, Bcor, Btnl4, Btnl5-ps,
C1qtnf2, Ca9, Cald1, Carmil1, Ccl12, Cd200, Cd200r1, Cd63, Cdh1, Cdh5, Cdhr5, Cfap69, Chst4, Clec14a, Clip2, Cmpk2, Cndp2, Cnksr1, Cntln, Col8a1, Crb3, Ctsa, Ctsb, Ctse, Dapk1,
Dapp1, Ddah1, Dgka, Dhx58, Dmbt1, Dsg2, Ebf2, Ece1, Ecm1, Egfr, Eif2s3y, Elf3, Epas1, Epha3, Erbb3, Espn, Ets1, Fam13c, Fam167b, Fam20a, Fam3d, Fam78b, Fat4, Fbxo25, Fer1l6,
Fermt2, Fes, Fgd2, Fjx1, Foxs1, Frem1, Fryl, Fuca1, Fut2, Fxyd5, Gab1, Galnt4, Gata2, Gch1, Gcnt3, Gde1, Gimap5, Glul, Gm8113, Gng11, Golgb1, Golm1, Gpa33, Gpc4, Gpihbp1,
Gsta4, Gucy1b1, Hck, Hey1, Heyl, Hook2, Hspa12a, Hspg2, Icam2, Icosl, Ifi30, Igfbp7, Igsf10, Il1rap, Ints6l, Irf7, Irf9, Kcnab2, Kcnj8, Kcnk6, Kctd12, Klf10, Klhl4, Klhl6, Krt8,
Lgals9, Lgmn, Lipa, Liph, Lmo2, Lrg1, Lrp5, Lypd8l, Mamld1, Man2b2, Mef2c, Meox1, Mgat4a, Mical2, Micall2, Mmp14, Mndal, Ms4a8a, Mst1r, mt-Atp6, mt-Co3, mt-Nd4, Muc1, Mvb12b, Myl9,
Mylk, Myo10, Myo5c, Naga, Naip5, Nfam1, Notch3, Notch4, Ear2, Oas1a, Oas1g, Oas2, Oas3, Ocln, Or51e1, P2ry12, Palmd, Papss2, Paqr5, Paqr8, Parp8, Pcdh1, Pcdh19, Pcdhga3, Pdgfd,
Pdk3, Peds1, Peli2, Pgap6, Pik3cg, Pknox2, Pkp3, Plec, Plekhb2, Plxdc2, Pmepa1, Ppp1r13b, Prkcd, Prr13, Prr15l, Tep1, Ptger1, Ptpn18, Ptprh, Qpct, Radil, Ralgds, Reck, Rftn1, Rgs5,
Rnasel, Rnf144b, Robo4, Scamp2, Sdc2, Selenop, Selenow, Serinc5, Sgsh, Shank3, Sipa1l2, Slc44a4, Slc52a3, Slc66a2, Slc9a9, Slco2b1, Slco3a1, Slfn5, Sord, Sox18, Sparcl1, Spats2l, Sri, Ssh3, Sspn,
Stat2, Sult1d1, Tmc4, Tmc6, Tmem150b, Tmprss4, Tnfrsf11b, Tor3a, Tpm2, Trim34a, Trp53i11, Trpm4, Ttc22, Txnip, Uba7, Vamp8, Vash1, Vsig2, Vsir, Vstm4, Ypel2, Zfp518a, Zfp521, Zfp703, Zfp810

Down-regulated or lower (250):
Ect2, Cad, Brix1, Lgals1, Tpi1, Nsd2, Nup107, Usp39, Tnpo3, Eif3c, Ank, Ccnb1, Nudcd2, Nopchap1, Cdk4, Hdgf, Armc1, Cenpq, Knl1, Lsm4, Cmah, Mettl16, Rpl7a, Tomm40, Ddx39a,
Pabpc1, Ssrp1, Pa2g4, Xpo5, Pcbp2, Cd59b, Dkc1, Noc2l, Snrpd3, Hspb6, Tcof1, Hdac2, Ncaph2, Strap, Serbp1, Bub1, Sf3a3, Eno1, Cdt1, Ppm1f, Zc3h14, Knstrn, Ssbp1, Siva1, Snrpb,
Mre11a, Gnl3, Eif5a, Srm, Npm1, Ruvbl2, Memo1, Anp32a, Nip7, Phf5a, Gmps, Rad23b, Smc4, Ddx1, Psmb7, Ruvbl1, Rpf2, Taf5l, Uba2, Pgam1, Ahcy, Rps2, Gspt1, Hspa4, Dcps,
Gtf3a, Kif20b, Nsun2, Ftsj3, Hbs1l, Tpd52l1, Hmgn1, Cdca7, Ybx3, Shcbp1, Nol7, Pabpc4, Nme2, Pdap1, Rsl1d1, Hnrnpc, Bap1, Tcerg1, Cep55, Calu, Prmt1, Sgo1, Sarnp, Vdac3, Lyar,
Rrm2, Prmt7, Papola, Cdc42se2, Htra2, Wbp11, Mybbp1a, Rpl7l1, Snrpg, Hspe1, Nop58, Nop2, Spart, Hspa14, Anln, Isg20l2, Hnrnpa1, Cct8, Nup54, Jag2, Nutf2-ps1, Ncapg, GM11518, Casp3, Fxr1,
Dbf4, Gm13092, Tra2b, Usp46, Slc30a4, Atic, Prmt5, Kif18b, Cks1b, Nudt21, Rcc1, Tmem97, Tomm70a, Cct5, Banf1, Hspd1, Tdg, Ppp1r8, Rcc2, Tmem86a, Cct2, Kif11, Akr1c12, Mthfd1, Nucleolin,
Mif, Syde1, Spats2, Fkbp3, Utp4, Ppia, Snrpd1, Trim27, Slc7a5, Esf1, Ola1, Ppid, Nme1, Prodh, Kpnb1, Polr2d, Aldh9a1, Lbr, Zranb2, Cpsf6, Impdh2, Cip2a, Celf2, Psip1, Ldha,
Atp5f1b, Cct7, Dnajc8, Snrpe, Anp32b, Rfc4, Ahcyl, Dut, Krtcap2, Scpep1, Pfdn1, Bzw2, Ipo5, Hsp90ab1, Tcp1, Hspa4l, Rnps1, Ncapd3, Prps1, Nop56, Nol10, Gar1, Abce1, Nap1l1, Smarca5,
Mta1, Pkm, Gm7488, Suz12, C1qbp, H2az1, Ilf3, Csnk2a1, Rpl11, Rrp1b, Tecpr1, Nolc1, Got2, Tubg1, Snrpb2, Eef1d, Rwdd1, Hells, Trip13, Ssr3, Fbl, Snu13, Plk4, Atp5f1a, Shmt1,
Ranbp1, Snrpf, Ssb, Pum3, Wwtr1, Pwp1, Cstf2, Rpl7, Prelid1, Emg1, Hsp90aa1, Rbpms, Tmem171, Npm3, Hnrnpm, Wdr43, Prkg2, Prpf3, Zc3hc1, Ran, Atp5mc3, Ube2s, Naf1, Wdr77, Anapc1

Set: Responses Autophagy Proficient Tnfα GSE158707 2
Study: GSE158707
